# PTPRU

Organism: Homo sapiens
Source: Harmonizome dataset CM4AI KOLF21J CRISPRi Gene Perturbation Atlas
Set type: gene perturbation
Association: gene-gene perturbation associations by differential expression of gene A following perturbation of gene B
Measurement: gene expression by RNA-seq

protein tyrosine phosphatase, receptor type, U. The protein encoded by this gene is a member of the protein tyrosine phosphatase (PTP) family. PTPs are known to be signaling molecules that regulate a variety of cellular processes including cell growth, differentiation, mitotic cycle, and oncogenic transformation. This PTP possesses an extracellular region, a single transmembrane region, and two tandem intracellular catalytic domains, and thus represents a receptor-type PTP. The extracellular region contains a meprin-A5 antigen-PTP (MAM) domain, Ig-like and fibronectin type III-like repeats. This PTP was thought to play roles in cell-cell recognition and adhesion. Studies of the similar gene in mice suggested the role of this PTP in early neural development. The expression of this gene was reported to be regulated by phorbol myristate acetate (PMA) or calcium ionophore in Jurkat T lymphoma cells. Alternatively spliced transcript variants have been reported. [provided by RefSeq, Aug 2010] (NCBI Entrez Gene Database, 10076)

Increased expression (249):
GRWD1 ATP2B3 A1CF ZNF98 TPH1 EXTL1 CDC20B LY96 TRIM17 TMEM88 ASTL ASPA ZFYVE19 OR10G3 CAGE1 RANBP3L CHGB SCG2 SEL1L2 DHFR2 ART1 PRSS53 GBA3 INSYN2B ETV3L
SERPINB4 SCIN HMGCLL1 NOD2 NTRK2 ACTG2 GPR4 BTC SLC26A9 SH2D6 HGF NOXO1 ZCCHC4 NTRK1 NOTO PCDHB9 SOX7 HLF TNFRSF6B MTTP FAM90A1 NCCRP1 LGALS9 B3GNT3 MMP26
TAS2R19 AVP MRC1 CLEC14A HLA-DPA1 ATG4A ATP1A2 SYCE3 AFMID CA7 BATF NFAM1 GABRA4 DIRAS3 PTGFR GUCY2D TMEM72 TTLL9 LOC124900192 CRIP1 KLLN DRC5 EOLA1 PLAAT4 STYXL2
IRAG2 GNGT2 RAG2 BNC1 ACER1 RCVRN ZNF222 SPATA31C1 CFAP119 MSANTD5 ELAPOR2 CIMIP4 LOC107985101 ANKRD42-DT C17orf113 LOC122526780 LOC124902436 TMEM238L FYB2 SMIM31 MYMK CHCT1 SLC2A5 RSPH4A TMPRSS4
GJD2 PRRT1 HSPB6 GZMM AWAT1 ULBP1 SLC22A25 OLAH FAM43B NXPE3 CLDN5 NR0B1 C7orf57 STARD6 ASB9 RDH5 OR51M1 SDR16C5 SYT15 MS4A5 TUBA4B HNF1A HNF1B WNT9B DDTL
OAS3 CAND1 CHRFAM7A GABRB1 RABGGTA RSPH10B2 TBC1D19 HPD MTIF3 SLC11A1 SH2D4B CD248 C22orf42 TTLL10 ERICH6 APLNR KRT15 TBPL2 PHOSPHO1 BAIAP3 PCDHGB1 TFAP2A SPTBN5 KCNK7 EREG
GAB4 MCCD1 HCK GRIN3B CFAP126 NOTCH4 SERPINB8 CNR2 C10orf105 CXorf58 NPM2 GOLGA8M CHST5 TRHR LYPD1 UBXN10 OR4D1 FBXO47 SIRPG UTS2R CD200R1 RBM24 DMRT3 CDH17 IP6K3
GPR68 PENK ITGA8 RNF148 MEIG1 WNK4 IL17B KCNK17 CPTP ANXA8 GREM2 FRMPD1 CCNO PSMA8 THEM6 SPDEF DHRS9 ST8SIA4 OIT3 THEMIS SLC22A9 UBASH3A STEAP4 TIE1 CLCF1
PLA2G10 CNDP1 PCDHGA12 IL23A ASCL3 MST1 TAS2R50 ACKR3 IER5L POU3F1 TBC1D28 SLC10A4 PSORS1C2 SLC7A4 POTEA VCAM1 MYCBPAP DCAF4 GOLT1B APBB3 RASEF VMAC C5AR1 E4F1 ABCB5
CSNK2A1 BEX2 RPS5 PCIF1 MTFMT PNPLA4 RMP64 SLC25A17 VAMP8 DNAAF4 KIAA0040 MAK LENG8 KCNH5 GCHFR ARCN1 MRNIP EXOC4 ZNF354C LPXN ACLY RFXAP ERBB4 CEMIP

Decreased expression (104):
- GABRP (gamma-aminobutyric acid type A receptor subunit pi)
- H3C10 (H3 clustered histone 10)
- ARHGEF5 (Rho guanine nucleotide exchange factor 5)
- FUCA1 (alpha-L-fucosidase 1)
- ANKFN1 (ankyrin repeat and fibronectin type III domain containing 1)
- ANKRD42 (ankyrin repeat domain 42)
- PTPRF (protein tyrosine phosphatase receptor type F)
- PPP1R3E (protein phosphatase 1 regulatory subunit 3E)
- HBQ1 (hemoglobin subunit theta 1)
- HSD17B12 (hydroxysteroid 17-beta dehydrogenase 12)
- IFI27 (interferon alpha inducible protein 27)
- ANKAR (ankyrin and armadillo repeat containing)
- IFT54 (intraflagellar transport 54)
- SOX6 (SRY-box transcription factor 6)
- TTYH2 (tweety family member 2)
- L3HYPDH (trans-L-3-hydroxyproline dehydratase)
- KCNK13 (potassium two pore domain channel subfamily K member 13)
- SEMA3A (semaphorin 3A)
- SLC12A7 (solute carrier family 12 member 7)
- FAM110C (family with sequence similarity 110 member C)
- ANKMY1 (ankyrin repeat and MYND domain containing 1)
- HEXIM1 (HEXIM P-TEFb complex subunit 1)
- ETFDH (electron transfer flavoprotein dehydrogenase)
- SPRYD3 (SPRY domain containing 3)
- UCMA (upper zone of growth plate and cartilage matrix associated)
- CSNK1G2 (casein kinase 1 gamma 2)
- SNRPD1 (small nuclear ribonucleoprotein D1 polypeptide)
- FBXO4 (F-box protein 4)
- SRCAP (Snf2 related CREBBP activator protein)
- DNAJC21 (DnaJ heat shock protein family (Hsp40) member C21)
- RAPSN (receptor associated protein of the synapse)
- SLC5A4 (solute carrier family 5 member 4)
- PRELP (proline and arginine rich end leucine rich repeat protein)
- GPR162 (G protein-coupled receptor 162)
- ASB18 (ankyrin repeat and SOCS box containing 18)
- PRSS36 (serine protease 36)
- EFEMP2 (EGF-like fibulin extracellular matrix protein 2)
- MOGAT1 (monoacylglycerol O-acyltransferase 1)
- LCN15 (lipocalin 15)
- NR4A2 (nuclear receptor subfamily 4 group A member 2)
- SMCO2 (single-pass membrane protein with coiled-coil domains 2)
- ZBBX (zinc finger B-box domain containing)
- EQTN (equatorin)
- POU5F2 (POU domain class 5, transcription factor 2)
- CEND1 (cell cycle exit and neuronal differentiation 1)
- TMPPE (transmembrane protein with metallophosphoesterase domain)
- SLC2A2 (solute carrier family 2 member 2)
- TMPRSS6 (transmembrane serine protease 6)
- TMT1B (thiol methyltransferase 1B)
- GLRB (glycine receptor beta)
- ZNF837 (zinc finger protein 837)
- GDF5 (growth differentiation factor 5)
- ALS2CL (ALS2 C-terminal like)
- ZNF436 (zinc finger protein 436)
- F13A1 (coagulation factor XIII A chain)
- P2RX7 (purinergic receptor P2X 7)
- ZNF658 (zinc finger protein 658)
- MAMSTR (MEF2 activating motif and SAP domain containing transcriptional regulator)
- AMIGO1 (adhesion molecule with Ig like domain 1)
- DDX43 (DEAD-box helicase 43)
- TMEM229B (transmembrane protein 229B)
- VEGFD (vascular endothelial growth factor D)
- DYNLT3 (dynein light chain Tctex-type 3)
- MEIS3 (Meis homeobox 3)
- CHIC1 (cysteine rich hydrophobic domain 1)
- GALNT7 (polypeptide N-acetylgalactosaminyltransferase 7)
- DYRK1B (dual specificity tyrosine phosphorylation regulated kinase 1B)
- GLIPR1 (GLI pathogenesis related 1)
- CAPZA2 (capping actin protein of muscle Z-line subunit alpha 2)
- MMP24OS (MMP24 opposite strand)
- PUS7L (pseudouridine synthase 7 like)
- TTC27 (tetratricopeptide repeat domain 27)
- RASIP1 (Ras interacting protein 1)
- CRISPLD1 (cysteine rich secretory protein LCCL domain containing 1)
- TMC1 (transmembrane channel like 1)
- TMEM17 (transmembrane protein 17)
- EVA1A (eva-1 homolog A, regulator of programmed cell death)
- CCL26 (C-C motif chemokine ligand 26)
- STK25 (serine/threonine kinase 25)
- GAMT (guanidinoacetate N-methyltransferase)
- ZNF800 (zinc finger protein 800)
- LSM5 (LSM5 homolog, U6 small nuclear RNA and mRNA degradation associated)
- CERS4 (ceramide synthase 4)
- NKAIN2 (sodium/potassium transporting ATPase interacting 2)
- SERBP1 (SERPINE1 mRNA binding protein 1)
- LSG1 (large 60S subunit nuclear export GTPase 1)
- RMDN1 (regulator of microtubule dynamics 1)
- SEC14L5 (SEC14 like lipid binding 5)
- UFM1 (ubiquitin fold modifier 1)
- SIAH1 (siah E3 ubiquitin protein ligase 1)
- ARID1A (AT-rich interaction domain 1A)
- COMMD4 (COMM domain containing 4)
- MAT2A (methionine adenosyltransferase 2A)
- ZNF214 (zinc finger protein 214)
- DPPA5 (developmental pluripotency associated 5)
- GRAMD1C (GRAM domain containing 1C)
- BCL9 (BCL9 transcription coactivator)
- AP1B1 (adaptor related protein complex 1 subunit beta 1)
- PKIB (cAMP-dependent protein kinase inhibitor beta)
- ZNF280B (zinc finger protein 280B)
- XRN2 (5'-3' exoribonuclease 2)
- HSPA8 (heat shock protein family A (Hsp70) member 8)
- S100PBP (S100P binding protein)
- SLX9 (SLX9 ribosome biogenesis factor)
